Set: Male E13 H-Pgds Gonads GSE55744 1
Species: Mus musculus
Database: Enrichr library RNAseq Automatic GEO Signatures Mouse
Study: GSE55744
Set type: genes differentially expressed between conditions of a GEO RNA-seq study

Up-regulated or higher (250):
2610021A01Rik, 4930503L19Rik, 5830417I10Rik, Abl2, Acap2, Acbd5, Aff4, Ahctf1, Akap11, Alg10, Ankib1, Ankrd10, Ankrd26, Ankrd28, Ap4e1, Apc, Arfgef1, Arhgap11a, Arhgap32, Arhgap5, Arid4a, Arid5b, Arl6ip6, Ash1l, Asxl2,
Atad2, Atad2b, Atad5, Atl3, Atm, Atp11b, Atp13a3, Atp7a, Atrx, Baz2a, Bdp1, Birc6, Bltp1, Bod1l, Brd10, Btbd7, C2cd5, Casd1, Casp8ap2, Ccar1, Ccdc88a, Ccnl1, Ccnt2, Ccp110, Cdc14b,
Cdk12, Cenpe, Cenpf, Cep192, Cep290, Cep85l, Chml, Cntrl, Cpeb2, Cramp1, Crebzf, Cstf2, Ctdspl2, Cttnbp2, Cul4b, Ddx3y, Dhx9, Dmd, Dmtf1, Dmxl1, Dnm1l, Dock4, Dock7, Dpy19l4, Dzip3,
Ect2, Edem3, Eif3a, Ep300, Erbin, Ercc6, Etl4, Etnk1, Evi5, Fam13b, Fancm, Far2, Fbxl3, Fnbp1l, Fndc3a, Fnip1, Frem1, Frs2, Fubp3, Galnt7, Gen1, GM10040, Gm14519, Gm21092, Gm21451,
Gm2810, Gm6089, Golga4, Gpam, Heca, Hectd1, Herc2, Hmcn1, Hnrnph1, Ibtk, Igf2bp3, Rif1, Ints6, Itpr1, Jade1, Jmjd1c, Jrkl, Kat6b, Kdm6a, Kif13b, Kif21a, Kif5b, Kitl, Klhl24, Kmt2a,
Kmt2d, Kntc1, Ktn1, Lrch3, Lrrc58, Lysmd3, Map2, Map4k3, Mbtps2, Mdm4, Med13l, Mga, Mllt10, Morc3, Mpdz, Mrip-ps, Mtdh, Mybl1, Mycbp2, Mysm1, Nabp1, Nfxl1, Nipbl, Nktr, Nol8,
Nr2c2, Nup160, Nup58, Odf2l, Ogt, Otud4, Pak3, Paxbp1, Pcdhga11, Pcf11, Pcmtd1, Pcmtd2, Pdpr, Pds5b, Pfas, Phf20l1, Plag1, Pnisr, Pnn, Ppp1r12a, Ppp4r3a, Prpf4b, Prrc2c, Ptch1, Ranbp2,
Rapgef6, Rbm33, Rbm46, Rcor1, Rev1, Rev3l, Rhobtb3, Rictor, Rock2, Sec23a, Secisbp2l, Setd2, Sf3b1, Shprh, Slc60a1, Slfn9, Slmap, Smc3, Smc5, Smchd1, Smg1, Son, Spag9, Spg11, Sprtn,
Srek1, Steep1, Ston1, Stox2, Supt16, Tab3, Taf1, Tead1, Tet2, Thbs1, Thoc2, Tmx3, Tnks, Topbp1, Trio, Trp53inp1, Trpm7, Ttc14, U2surp, Ubn2, Ubr1, Ubr5, Ugt1a6a, Upf2, Usp33,
Usp34, Vcl, Washc4, Xiap, Xrn1, Ythdc2, Zbed6, Zbtb37, Zc3h11a, Zc3h7a, Zfp101, Zfp160, Zfp217, Zfp280d, Zfp445, Zfp462, Zfp518a, Zfp62, Zfp770, Zfp808, Zfp871, Zfp970, Zgrf1, Zmym6, Zscan26

Down-regulated or lower (250):
Cd63, Vkorc1, Bcam, Rspo1, Atp5po, Gcat, Myl7, Polr2f, D8Ertd738e, Cavin3, Rnaseh2c, H2-T23, Nbl1, Drap1, Rpgrip1, Csf1r, Rpl37, C1qtnf4, Cd72, Adap1, Capn9, Fabp5, Ap1s1, Cnn2, Cenpm,
Cyba, Selenoh, Serpinf1, Plp2, Tmem222, Scx, Smim1, Bckdha, Rps13-ps1, Cyb561d2, Ppdpf, Rps19bp1, Ubb-ps, Tpgs1, Grpel1, Edf1, Fcgrt, Ino80b, C1qc, Rps8, Mettl23, Ninj1, Nme2, Ndufa7, Cd59a,
Fmc1, Etfb, Rpl41, C1qtnf12, Laptm5, Agt, Ppib, Rps4l, Ptgds, Ndufs8, Tmed1, Gadd45gip1, Tmem242, Rps11, Pigyl, Rpl9, C1qb, Rpl10-ps3, BC029214, Nme4, Znhit1, Gpx7, Gm15427, Nenf, Ndufa13,
Ssr2, Anapc11, Mbd3, Igfbp2, Yif1b, C1qa, Mydgf, STRA13, Grcc10, Eci1, Rpl18a, Gp1bb, Csrp2, Mfap2, Prtn3, Tspan4, Tpi1, S100a11, Coro1b, Myl9, H2az2, Cope, Nradd, Rps29, Higd2a,
Tmem9, Dguok, Ifitm2, Supt4a, Twf2, Nphs1, Chchd10, Cst3, Hsd17b10, Ech1, Map1lc3a, Rabac1, Rpl38, Tm4sf5, Timm17b, Fxyd1, Ddt, Rpl37a, mt-Nd6, Arl3, Rps10, Prelid1, Ccs, Phlda3, Dad1,
Krtcap2, Rab5if, Galk1, Ndufa11, Phpt1, Mrpl27, Rac3, Arpc3, Rpl35rt, Selenom, Atf5, Pdlim4, 2310011J03Rik, Pfdn5, Mrps21, Tmem119, Mrps11, Sh3bgrl3, Gm4149, Tk1, Hspb1, Vps37d, Hras, CAAA01147332.1, Arhgdib,
Ntmt1, Syn3, Timm22, Htra1, Sf3b5, Zfp524, Rex1bd, Lgals1, Krt19, Rpl35, Ndufa12, Ndufv3, Dipk1b, Romo1, Rpl30-ps8, Mea1, Rpl24, Prdx5, Tspo, Agpat2, Emp3, Saysd1, Ppp1r14b, Nnat, Fau,
Myo1h, Exosc6, Atp5if1, Plekho1, Rnasek, Atp6v1f, Tmem37, Ppp1r11, Rras, Wnt4, Psenen, Coro1a, Trappc2l, Inka1, Gm10600, Dnlz, Akr1b1, Med29, Mdk, Psmb3, 1110065P20Rik, Pf4, Arhgap22, Use1, Abca2,
Dynlt1b, Anapc13, Rhoc, Apoe, Ubtd1, Dmac1, Nudt1, Gm10232, Nxph3, Rpl36-ps12, Klk8, Yif1a, Rps5, Cndp2, Timm10, Gabarap, Myl6, Ten1, Rpl36, Fkbp2, Gfus, Ccdc28b, Mien1, Sdhb, Klhdc4,
Gpsm3, Ncbp2as2, Psmb5, Nsun5, Aimp2, Chchd6, Bad, Atox1, Yipf2, Naxe, Lamtor1, Sco2, Rbp1, Ciao2b, Gm10076, Dpm2, Igfbp6, Krt7, Tmem205, Gsn, Smdt1, LTO1, Cox6b1, Rpl29, Oaf
